LJP005 SKBR3 24H-PF-431396-3.33
Homo sapiens, Enrichr library LINCS L1000 Chem Pert

Set type: genes differentially expressed after treatment with a drug or compound
Resource: https://clue.io/

Up-regulated or higher (40):
AKAP7 BST2 BTN3A2 CAST CCND2 CD9 CDH1 DDIT4 DPT FBLN5 FHL1 GLDC GPX3 H2BC12 HLA-B HLA-C HLA-F HLA-G IGHM IGKC IGL IGLV3-19 JCHAIN KRT14 KRT5
LCP1 LPL OAT PBX3 PCSK1N PERP PID1 PSMB8 SDC4 SOAT1 SST TACSTD2 TXNIP XIST ZFP36L2

Down-regulated or lower (35):
- POLR2I (RNA polymerase II subunit I)
- AGTR1 (angiotensin II receptor type 1)
- TBL1X (transducin beta like 1 X-linked)
- RGS5 (regulator of G protein signaling 5)
- ACTG2 (actin gamma 2, smooth muscle)
- CEMIP (cell migration inducing hyaluronidase 1)
- HBB (hemoglobin subunit beta)
- DDX3Y (DEAD-box helicase 3 Y-linked)
- LIMCH1 (LIM and calponin homology domains 1)
- CA12 (carbonic anhydrase 12)
- NIPSNAP1 (nipsnap homolog 1)
- NTS (neurotensin)
- PPM1H (protein phosphatase, Mg2+/Mn2+ dependent 1H)
- TCN1 (transcobalamin 1)
- NQO1 (NAD(P)H quinone dehydrogenase 1)
- RPA3 (replication protein A3)
- UGT2B28 (UDP glucuronosyltransferase family 2 member B28)
- PRKACB (protein kinase cAMP-activated catalytic subunit beta)
- SULF1 (sulfatase 1)
- MME (membrane metalloendopeptidase)
- UCP2 (uncoupling protein 2)
- HSPA2 (heat shock protein family A (Hsp70) member 2)
- SYNM (synemin)
- STOM (stomatin)
- SAT1 (spermidine/spermine N1-acetyltransferase 1)
- LOXL2 (lysyl oxidase like 2)
- SERPINA1 (serpin family A member 1)
- RGS4 (regulator of G protein signaling 4)
- CAMK2N1 (calcium/calmodulin dependent protein kinase II inhibitor 1)
- GPX2 (glutathione peroxidase 2)
- UBE2A (ubiquitin conjugating enzyme E2 A)
- TLR4 (toll like receptor 4)
- SEMA3F (semaphorin 3F)
- MSRB1 (methionine sulfoxide reductase B1)
- S100P (S100 calcium binding protein P)
